Organism: Mus musculus
Source: Enrichr library RNAseq Automatic GEO Signatures Mouse
Set type: genes differentially expressed between conditions of a GEO RNA-seq study

Up-regulated or higher (250):
Gm5559, Grid1, Praf2, C1qtnf6, Eno1, Jpt1, Ska1, Lif, Adcy3, Cks2, Col11a1, Ap1s2, Incenp, Ska3, Rfc5, Hnrnpa1, Dcakd, Mllt1, Gp2, Fosl2, Kif23, Socs3, Kif20b, Depdc1b, Gm15583,
Lmf2, Kcnab2, Ran, Rrm2, Zbp1, Cdc7, Ptp4a1, Slc16a3, Smc4, Kif15, Tmsb10, Cdc45, Nap1l1, Anxa1, Mtbp, Anln, Dlgap5, Fap, Cdca3, Cd276, Tvp23a, Prr11, Chaf1a, Igsf8, Plod2,
Slc13a5, Kif20a, Pcyt1b, Gpc1, Tmem184b, Trip13, Cit, Loxl3, Suv39h1, Fbln7, Espl1, Fam111a, B4galt6, Cyp51, Lypd8, Cdk1, Tmem132a, Tpm4, Ccna2, Birc5, Adam8, Ecscr, Rbfox2, Sgo1, Kif11,
Lrch2, Bhlhe40, Pdgfrb, Syt13, Sorcs2, Lrr1, Slbp, E2f7, Ccn1, Ect2, Rtkn2, Mtcl2, Dek, Ncapd2, Sema3f, Dock11, Tagln2, Snrpd1, Tacc3, Pole, Septin11, Mapk6, Shcbp1, Dbn1, H2ax,
Cep250, Nav1, Cyrib, Ndc80, Slc12a1, Nras, Mex3a, Rad51ap1, Gm13394, Ncapg, Smarcd1, Nup85, Ttk, Slc13a3, Bub1b, Septin5, Pkm, Spats2, Gm3555, Pmf1, Fignl1, Spp1, Cxcr4, Arhgef2, Cdc6,
Dbf4, Mcm7, Cenpi, Fam167a, Troap, Cgas, Ccnb2, Gpr137b, Tuba1a, Fen1, Kntc1, Otx1, F2r, Hmox1, Spc24, Cdkn2a, Racgap1, Rnf122, Homer3, Nedd9, Arhgap19, Col1a1, Rad18, Hspa4l, Grk6,
Zfp518b, Kif18b, Tmpo, Fam149a, Nuf2, Dhfr, Gadd45b, Nsd2, Dusp6, Aurkb, Vash1, Elf4, Dtl, Foxm1, Mug1, Map4k4, Impa2, Cdca2, Rps12l1, Col6a3, Pbk, Mlkl, Chtf18, Brca1, Cdca5,
Aspm, Gm12663, Lgmn, Lpcat1, Chst11, Gm4353, Hmmr, Ptprs, Ahcy, Ampd2, Mif, Sdc3, Tubb5, Nsl1, Plxnc1, Spdl1, Pmaip1, Cenpa, Ldlr, Slc12a7, Mki67, Pde7a, Slc39a6, Fam171b, Rad21,
Bcl3, Gm20458, Cep170, Topbp1, Brip1, Capza1-ps1, Ccnb1, Tuba1b, Mcm3, Ndc1, Tnc, Rfc3, Igf2bp2, Pimreg, Itm2a, B4galt5, Top2a, Pkia, Eme1, 2700099C18Rik, Sox11, Cep55, Efna2, Ccdc88a, Cenpe,
Atad2, Mgat5, Trim59, Txnrd1, BC030867, Myo1e, Cnot6, Cdk2, BC055324, Kpna2, Podnl1, Mad2l1, Sgo2a, Zwilch, Pclaf, Uhrf1, Gm38356, Cdc25c, Col8a1, Shbg, Zfp239, Ndst3, Timeless, Myo5a, Parpbp

Down-regulated or lower (250):
Macrod1, Col4a4, Zfp395, Plekhs1, Dad1, Phyh, Chid1, Cab39l, TAZ, Nfia, Tspan15, Tcta, Ern1, Irf3, Uts2b, Ankrd24, Tpm3-rs7, Pcp4l1, Slc7a4, Slc22a1, Ehhadh, Gm6055, Traf3ip2, Fcgbpl1, Fcgbp, Srd5a2,
Tgm4, Rpl36al, Myh11, Psen2, Akr1b1, Fuca1, Gnmt, Trim68, Man1a, C1rb, Bmpr1b, Prlr, Hhip, Fkbp2, B4galt4, Rab3d, Actg2, Psca, Bcl2l2, Pnpla8, Ppa1, Gm9625, C130074G19Rik, Gstz1, Acad11,
Rbm47, Herpud1, Lamc3, Ldaf1, Bckdha, Pde2a, Tm9sf1, Prdx6, Prodh, Tc2n, Slc26a3, C1s2, Napa, Grk1, Ngrn, Endod1, Erp44, Arrdc1, Dcxr, Gm13123, Serpina5, Bckdk, Slc5a1, Tinagl1, Etfrf1,
Lrrc3c, Yipf2, Rasal1, Gm45038, Suox, Des, Rnf181, Sp5, Smim1, Kcng4, Mrgprc3-ps, Sec11c, Gmppb, Xk, Gm27218, Vamp1, Leng8, Stum, Pccb, Spcs2, Lyz3, Mettl27, Gk5, Ltbp4, Stat5a,
Rps3a3, Kcnma1, Cds1, Mal, Mrgpra6, Ppp1r36, Mlph, Masp2, Glul, Nop53, Hsd17b8, Vmac, Hacd2, L2hgdh, Cecr2, Ttc38, Slc39a9, Gata2, Srsf5, Pbsn, Mtus1, Gm17131, Crebl2, Bcat2, Sft2d2,
Ssr4, Ccpg1, Mturn, Bhlha15, Sgpp1, Pigh, Pck2, Gm12876, Dpp4, Os9, Mia2, Pdcd4, Rnf149, Npr1, Acsl1, Tmem238l, Ceacam1, Aldh6a1, Agr2, Gm18348, Scp2, Sypl1, Srp54b, Nxnl2, Atg13,
Plpp5, Selenos, Jmjd8, Entpd6, Slco4c1, Spata13, Rps3a2, Fmo2, Qars1, Sema4a, Rpl9-ps7, Deptor, Vti1b, Sord, Hoxd13, Alox12, Ufl1, Gm973, Klf15, Npy6r, Synm, Dnajc3, Mrgpra1, A4galt, Tmed10,
Enpp5, Egf, Tesk2, Pdia6, Asb16, Zdhhc3, Ndufa1, 9530002B09Rik, Ano1, Pabpn1, Sgms2, Prrt1, Cog7, Adgrf1, Tent5c, Trabd, Rabac1, Zmym5, Edem2, Gm12872, Pmm2, Tfap2c, Mrgpra9, Rgs11, Eef2k,
Irs4, Gjb1, Ginm1, Arhgap8, Tmprss13, Snrnp70, Mrgprc7-ps, Msrb1, Acrv1, Mypn, Mcee, Cldn8, Pgap2, Axin2, Chmp2a, Kdm5d, Adck5, Bkgd, Man2a1, Gm8199, Gm5733, Dnajb9, Dnajc10, Srpra, Mmut,
Atp6v1c2, Pate9, Ogfod2, Cracr2b, Mindy1, Evx2, Dcaf11, Bcas3, Tmed3, Lamtor2, Fuz, Slc33a1, Cirbp, Arfgap3, Acta1, Ahcyl, Gm9726, Bmp7, Pnpo, Plac8, Cd59a, Pcca, Ddrgk1, Mrap2

Set: Transdifferentiation Resistance Castration-Resistant Prostate GSE92721 7
Study: GSE92721
